Organism: Rattus norvegicus
Source: Enrichr library DrugMatrix
Set type: genes differentially expressed in rat or human cells and tissues after a compound
Resource: https://ntp.niehs.nih.gov/drugmatrix/

Up-regulated or higher (281):
Abcc4, Abhd17c, Acaa1b, Acox1, Add3, Adh1c, Agxt2, Ahdc1, Ak4, Akr1b1, Akr1b15, Akr7a3, Alb, Ankrd37, Anxa1, Apoc1, Apoe, Aqp4, Arf4, Arid2, Arl2bp, Arl8b, Atp2b1, Atp6ap2, Atp6v1c1,
Baz1b, Bdh2, Bsg, Btf3, C13h1orf116, C7h8orf82, Ccdc47, Ccng1, Ccnt2, Cdc42, Cdc50a, Cdh1, Cert1, Cib1, Cic, Cipc, Clcnka, Cldn7, Clp1, Cltc, Cnn3, Cnot8, Coa5, Cops9, Cpt1a,
Crb3, Creg1, Cryz, Csde1, Cstb, Ctnnal1, Ctsh, Ctsl, Cul3, Cxxc5, Cyb5a, Cyp2c6, Dab2ip, Dazap1, Ddi2, Ddx6, Dnaja2, Dnajb9, Dnajc8, Dpp7, Dus1l, Dync1i2, Eci3, Ednrb, Eif3g,
Eif4a1, Eif5, Emc3, Epcam, Ephx1, Eps8, Etf1, Etnk1, Ezr, Fam120a, Fhl1, Fkbp5, Fmnl1, Fmnl3, Folr1, Fth1, G3bp2, Gbe1, Gc, Gclc, Gclm, Gda, Gdi2, Gldc, Glul,
Glyatl2, Gpx2, Gramd1b, Grhpr, Gsta2, Gstm1, Gsta3, Gstp1, Gstt3, Hand1, Hao2, Herpud1, Hmga2, Hmgn1, Hmox1, Hnrnpa1, Hnrnpk, Hp, Hprt1, Hspa8, Id1, Id3, Immt, Ip6k1, Isyna1, Itprid2,
Jade1, Kcna2, Kgd4, Kiaa1191, Kmo, Lamp2, Laptm4b, Larp4b, Ldhb, Ldhd, Lhpp, LOC690109, Lrpap1, Lsm14a, Lyplal1, Map3k12, Marchf6, Mat2b, Mbd3, Mgat4b, Mgp, Mgst1, Mif, Mrfap1, Mrpl16,
Mrps12, Mrps18b, Mrps7, Msrb1, Mtarc2, Mtch2, Nap1l4, Nat8f3, Ndel1, Ndufb11, Ndufs7, Nfe2l2, Nfib, Nipsnap1, Nit1, Nnt, Nqo1, Nr0b2, Nr1d2, Ntmt1, Odc1, Osgin1, Oxa1l, Palm2akap2, Pcbp1,
Pck1, Pecr, Phb2, Plac8, Plekhb2, Pmvk, Pnpla2, Ppcs, Ppp1ca, Ppp2cb, Prdx1, Prelid1, Prodh1, Prr14l, Psma1, Psmd4, Ptgds, Ptpn11, Puf60, Pxmp4, Pyroxd2, Rab11fip5, Rab6a, Rad23b, Rarres2,
Rbbp6, Rbbp7, Rbpms2, Rhbdf1, Rhoa, Rhoc, Rnf10, Rnf181, Rnf19a, Rnf5, Rpl23, Rpl6, Rpp14, Rps20, Rps3a, Rps8, Rpsa, Rraga, S100a1, S100a16, S100a4, Sat2, Scoc, Selenbp1, Selenop,
Septin4, Serf2, Serpina3c, Serpina3n, Sf3b2, Shb, Slc13a2, Slc17a5, Slc22a12, Slc25a10, Slc2a2, Slc6a18, Slc7a9, Snx5, Sptbn1, Srxn1, Stat3, Sult1c2a, Dst, Tacr1, Taldo1, Tbca, Tcp1, Thnsl2, Tmem150a,
Tmem176a, Tmem252, Tnfrsf12a, Tns1, Top1, Tpm2, Trnt1, Tsc22d4, Tsen34, Tst, Tubb4b, Txn1, Txnip, Uap1l1, Ube2b, Ube2j2, Ube2z, Ubl3, Ubqln1, Ugdh, UGT1A6, Unc5a, Uqcrc2, Uso1, Usp2,
Wdfy1, Wls, Wnk4, Zbtb7a, Zfhx4

Down-regulated or lower (319):
Aadat, Acaa2, Acadl, Acadm, Acy1, Adtrp, Ahcy, Aif1, Akr1a1, Akt1, Amacr, Amfr, Ankmy2, Ankrd10, Ankrd13c, Anpep, Apcs, Apoo, Arpin, Aspa, Atp1b1, Atp5f1a, Atp5f1d, Atp5mc1, Atp5mc2,
Atp5mc3, Atp5mf, Atp5po, Atp6v0e2, Bag1, Bend5, Bkgd, Bmal1, Bnip3l, Bola1, Bola3, Btg2, C18h18orf32, Calb1, Calm2, Camk2n1, Capn15, Cbs, Ccl6, Ccn2, Cd74, Cela1, Ces1c, Cggbp1, Chpt1,
Churc1, Ciao2b, Cisd3, Clns1a, Clpx, Clta, Cltrn, Col4a1, Comt, Cops2, Cops6, Coq3, Cotl1, Cox5a, Cox7b, Cryab, Crym, Ctbp1, Cxcl16, Cycs, Cyp2e1, Dao, Dcxr, Ddc, Decr1,
Defb1, Depp1, Dhrs11, Dio1, Dnajc3, Dpp4, Dram2, Dstn, Dusp7, Echdc1, Eef2, Egf, Ehd1, Espn, Exosc4, Faap24, Fahd1, Fahd2a, Fbln5, Fbp1, Fh, Fmc1, Furin, Fxyd2, G6pc1,
Gatm, Ggh, Ghdc, Glod5, Gng13, Gprc5c, Gpx3, Grem1, Gucy1b2, Guk1, H1f0, Hadhb, Hbs1l, Hcfc1r1, Hexa, Hk1, Hnmt, Hnrnpm, Hpcal1, Hsd11b2, Hspa4, Hspe1, Ibsp, Id2, Igfbp5,
Igsf11, Inmt, Irf2bpl, Jtb, Jun, Jup, Kank1, Kat2b, Kdelr2, Klc1, Klk1b3, L3hypdh, Lactb2, Lage3, Lamp1, Lamtor1, Lamtor4, Ldha, Ldhal1, Lgalsl, LOC100910973, LOC302085, Lrp2, Lyz2, Maf,
Mal2, Manba, Map4k3, Marcks, Mavs, Mccc1, Mcee, Mmp14, Mpc1, Mrpl18, Mrpl27, Mrpl41, Mrps23, Mrps33, Naxe, Ndrg1, Ndufa3, Ndufb10, Ndufb5, Ndufb7, Ndufs2, Ndufv2, Nedd8, Nek7, Ninj1,
Nit2, Nme2, Nrep, Nt5e, Nudt7, Osbpl9, Ostf1, Pabir1, Pacc1, Pah, Pbld1, Pccb, Pdcd6, Pdcd6ip, Pdia3, Pex5, Pgam1, Phpt1, Pklr, Plau, Pnrc1, Polr2f, Polr2g, Pop5, Ppfibp1,
Ppp1r1a, Ppp2r5c, Prdx2, Prodh2, Prph, Prr13, Psat1, Psma4, Psma5, Psmb3, Psmb7, Psmc1, Psme1, Psmg1, Psph, Ptger3, Pth2r, PTHR1, Pts, Rab11a, Rab17, Rab29, Rack1, Raly, Ran,
Ranbp1, Rbp1, Ren, RGD1561181, Rheb, Rida, Rmi1, Rnaset2, Rnf130, Rnpep, Rpl10, Rps10, Rps11, Rps15, Rps19, Rps6, RT1-Da, Samm50, Scnm1, Sdcbp, Sdhd, Selenof, Serp1, Sertad1, Sesn1,
Sfrp2, Sgta, Sh3tc2, Shisa5, Shmt2, Skap2, Slc16a1, Slc22a18, Slc22a2, Slc25a25, Slc25a3, Slc25a30, Slc25a4, Slc29a3, Slc31a2, Slc37a4, Slc3a1, Slc45a3, Slc7a12, Slco1a1, Smad5, Smco4, Smpd1, Snw1, Snx3,
Sod1, Sostdc1, Sparc, Spop, Spp1, Spp2, Srrm2, St3gal6, Sumo3, Swi5, Syf2, Tagln, Tbc1d10a, Tceal9, Tff3, Tfrc, Tgm2, Thap4, Timm10, Timm23, Tmem14c, Tmem223, Tmem50a, Tpcn1, Trappc6a,
Trim35, Tsc22d1, Tspan8, Txndc15, Tyrobp, Ucp1, Umod, Upb1, Uqcrh, Urod, Vapb, Vdac2, Vdac3, Wbp2, Xpo7, Ypel3, Zfp36, Zfp36l1, Zfp36l2

Set: Ferrocene-330 mg/kg in CMC-Rat-Kidney-5d
